# MGS1346 Murine male age10to12w heart v kidney GSE9954

Organism: Mus musculus
Source: Enrichr library SysMyo Muscle Gene Sets
Set type: genes differentially expressed in disease samples or models against controls
Resource: http://sys-myo.rhcloud.com/

Down-regulated or lower (216):
Aadac Aass Abca13 Abca3 Abcc2 Abhd14b Acaa1b Acot12 Acsm1 Acsm2 Acsm3 Acy3 Adh1 Agxt2 AI317395 Akr1a1 Akr1c21 Akr7a5 Aldh3a2 Aldh8a1 Aldh9a1 Aldob Amn Dao Aqp11
Arl6ip1 Atp11a Atp1a1 Atp1b1 Atp6v1a Bdh2 Bhmt2 Bid Bkgd C1qtnf3 Ca12 Ca2 Calb1 Ccdc107 Cckar Cd302 Cdh1 Cdh16 Cdo1 Ces1f Cgref1 Chdh Cideb Cldn10 Cldn8
Cltrn Cndp1 Cndp2 Cryl1 Cryz Csrp2 Cth Cubn Cyba Cyp2d12 Cyp2d26 Cyp2j11 Cyp2j5 Cyp4b1 D630029K05Rik Ddah1 Defb1 Defb29 Degs2 Depdc7 Dera Dleu7 Dnajc12 Dnase1 Dpyd
Eci3 Egf Ehhadh Enpp2 Errfi1 F13b Fah Fam107b Far1 Fbp1 Fggy Fmo1 Fut9 Fxyd2 Gabarapl1 Gas2 Gatm Gclm Gcnt1 Gjb2 Gk Glb1 Glb1l2 Glod5 Glyat
Gnai1 Gpc4 Gpx1 Grb7 Gss Gsta2 Gstt2 Guca2b Hmgcs1 Hnf4a Hoxa9 Hsd11b2 Iah1 Idh3b Igsf5 Itgb8 Kap Kcnj1 Kcnj15 Kcnj16 Keg1 Khk Klk1 Kmo Lactb2
Lap3 Lgmn Lrp2 Lrrc19 Met Mfap3l Miox Mogat1 Myo6 Nat8f1 Nherf1 Nox4 Pah Papss2 Pcbd1 Pck1 Pdzk1 Pdzk1ip1 Pecr Ggt1 Pgrmc1 Pkhd1 Proc Pth1r Qprt
Rbm47 Ren1 Rida S100g Selenbp1 Sfxn1 Sgk2 Sgms2 Spp1 Slc13a3 Slc16a12 Slc16a4 Slc17a1 Slc17a3 Slc1a1 Slc22a12 Slc22a2 Slc22a22 Slc25a10 Slc26a4 Slc27a2 Slc2a2 Slc34a1 Slc37a4 Slc3a1
Slc47a1 Slc5a12 Slc67a1 Slc6a19 Slc6a20b Slc7a13 Slc7a9 Slco1a6 Smpdl3a Acat2 Spink1 Spint2 Stard10 Stard5 Sult1c2 Sult1d1 Susd2 Tcn2 Tfcp2l1 Them7 Timp3 Tinag Tmbim6 Tmem139 Tmem174
Tmem176a Tmem176b Tmem178 Tmem229a Tmigd1 Tmt1b Tnfrsf21 Tpmt Ttc36 Ttr Ugt2b38 Ugt3a2 Umod Vil1 Wfdc2 Xylb

Study: GSE9954
